Organism: Homo sapiens
Source: Enrichr library LINCS L1000 Chem Pert
Set type: genes differentially expressed after treatment with a drug or compound
Resource: https://clue.io/

Up-regulated or higher (52):
DYNC1LI2, HK1, MSX1, FGF21, CBLL1, PLCB3, NPHP4, ADH5, DDB2, IFNGR1, ANKRD2, C5, CCNA2, CALU, CHKB, FZD9, GTF2H3, BIRC2, CCT6A, MLEC, CLEC4A, ADARB1, PKLR, CCND2, DNAH6,
TRIM13, ABI2, FBXO24, EDA, CAPN10, PKP3, FCN1, HCCS, HIGD1B, ETV2, INTS9, CAPN1, ITGB5, EI24, NTRK2, CRYZ, CYP1A2, NPAS1, VAV3, CCHCR1, HERC5, ERG28, HSPA1L, SYNE2, ULK2,
ALDH3B1, GRIN1

Down-regulated or lower (112):
AASS, ABHD2, ADRA1A, AGFG1, AGFG2, AIF1, AIP, AKAP1, AKR1B1, ALX3, AMACR, ANXA11, APBA2, APOC2, ARF1, ARHGAP25, ATG2B, ATP5F1C, ATP6V1E1, AURKA, BAHCC1, BATF, BAZ2A, BBIP1, BCL7A,
BHLHE40, BZW1, CA4, CA5B, CALML5, CARMIL1, CCL18, CCL19, CCR9, CD163, CDC40, CDC42EP2, CDC7, CFLAR, CHI3L1, CHI3L2, CHMP1B, CHMP6, CLPTM1, CNTRL, COBLL1, CROCC, CSRP2, CTTN, DDIT4,
DHRS9, DIP2C, DOC2B, DPP6, DRC4, DSCC1, DTNB, EDA, EED, EIF2B3, EIF4E2, EPO, FAM13A, FAM149B1, FAM153A, FBXO9, FKBP4, FOXO1, FTCD, GABRE, GAD1, GART, GBP1, GFRA2, GNA11,
GRIA3, GRM2, GTSE1, H3C12, HDAC6, HEMK1, HLA-DMA, HLA-DRA, HS3ST1, IFNA2, IKBKB, IL16, ITGA2B, KLC2, LDAH, LINC00652, LINC01565, LPGAT1, MACF1, MRPL19, NCK2, NOS3, NUSAP1, P4HTM, PRR15L,
PSMG1, RFX5, RXYLT1, SH3BP5, SMNDC1, SPDL1, TCERG1, TIMM9, TNIP1, URI1, XPO7, YJU2

Gene list: CPC006 HT29 6H-pp-110-22.2
